CPC013 ASC 24H-st4029573-10.0
Homo sapiens, Enrichr library LINCS L1000 Chem Pert

Set type: genes differentially expressed after treatment with a drug or compound
Resource: https://clue.io/

Up-regulated or higher (29):
AICDA, PARM1, PMEPA1, AGL, ZNF862, CCND2, DYRK1B, CNOT4, ITGB3BP, TWF2, LMO4, RAD50, ARHGAP19, ERAP1, P4HA2, TAF1A, ARHGAP22, ZNF83, BNC2, HEG1, IARS2, NRG1, MELK, PPID, FUT1,
SLC25A4, ACTL7A, ZNF821, ATP1A1

Down-regulated or lower (54):
ABI2, ACAA2, ACTL8, ADAM17, AKT1, APIP, ASRGL1, ATP6V0A1, ATP6V0E2, ATXN7L1, B9D2, C5, CBLL1, CDKN2D, CFI, CHD5, CHRD, CNOT3, CNOT8, COPZ1, CPNE6, CPSF7, CSNK1G1, DAXX, DIAPH1,
DTX2, ELOC, EPS8, IFI44L, ITGB3, LHCGR, LILRB3, MMP1, NPBWR2, NR2F6, NRSN2, NRTN, OXCT1, PAK4, PMP22, PMPCA, PNLIPRP2, POP4, PPFIBP2, PPIA, PRKAR1A, PTPN21, RARB, RBM15B, SASH3,
SLC25A13, ST3GAL6, SUB1, TRIM13
